Flutamide_SNU-423
Homo sapiens, Harmonizome dataset Tahoe Therapeutics Tahoe 100M Perturbation Atlas

Flutamide perturbation in SNU-423 cell line (Tahoe Therapeutics)

Set type: drug perturbation
Association: gene-drug perturbation associations by differential expression of gene following drug perturbation
Measurement: gene expression by RNA-seq

Increased expression (100):
- VIM (vimentin)
- NAMPT (nicotinamide phosphoribosyltransferase)
- CD44 (CD44 molecule (IN blood group))
- EEF2 (eukaryotic translation elongation factor 2)
- SPARC (secreted protein acidic and cysteine rich)
- FTH1 (ferritin heavy chain 1)
- LDHA (lactate dehydrogenase A)
- NDRG1 (N-myc downstream regulated 1)
- CITED2 (Cbp/p300 interacting transactivator with ED-rich tail 2)
- GBE1 (1,4-alpha-glucan branching enzyme 1)
- PDE10A (phosphodiesterase 10A)
- UGCG (UDP-glucose ceramide glucosyltransferase)
- VCAN (versican)
- FN1 (fibronectin 1)
- RPS12 (ribosomal protein S12)
- LOX (lysyl oxidase)
- HDAC9 (histone deacetylase 9)
- PGK1 (phosphoglycerate kinase 1)
- STC1 (stanniocalcin 1)
- IGFBP3 (insulin like growth factor binding protein 3)
- VCL (vinculin)
- TOP2A (DNA topoisomerase II alpha)
- COL6A3 (collagen type VI alpha 3 chain)
- FLNB (filamin B)
- JMJD1C (jumonji domain containing 1C)
- ELL2 (elongation factor for RNA polymerase II 2)
- SFTPA2 (surfactant protein A2)
- MKI67 (marker of proliferation Ki-67)
- LRRFIP1 (LRR binding FLII interacting protein 1)
- COL8A1 (collagen type VIII alpha 1 chain)
- C3 (complement C3)
- HUWE1 (HECT, UBA and WWE domain containing E3 ubiquitin protein ligase 1)
- EPAS1 (endothelial PAS domain protein 1)
- EGR1 (early growth response 1)
- ARRDC3 (arrestin domain containing 3)
- ABCA1 (ATP binding cassette subfamily A member 1)
- TFPI (tissue factor pathway inhibitor)
- STC2 (stanniocalcin 2)
- BNIP3 (BCL2 interacting protein 3)
- ADM (adrenomedullin)
- PLOD2 (procollagen-lysine,2-oxoglutarate 5-dioxygenase 2)
- MXI1 (MAX interactor 1, dimerization protein)
- KLF7 (KLF transcription factor 7)
- MYOF (myoferlin)
- FLNA (filamin A)
- NAV2 (neuron navigator 2)
- ZFP36L1 (ZFP36 like 1 zinc finger CCCH-type)
- NR3C1 (nuclear receptor subfamily 3 group C member 1)
- FRMD4A (FERM domain containing 4A)
- ZMIZ1 (zinc finger MIZ-type containing 1)
- LOXL2 (lysyl oxidase like 2)
- SCD (stearoyl-CoA desaturase)
- PLIN2 (perilipin 2)
- GRIN2A (glutamate ionotropic receptor NMDA type subunit 2A)
- PABPC1 (poly(A) binding protein cytoplasmic 1)
- SPTBN1 (spectrin beta, non-erythrocytic 1)
- PHLDB2 (pleckstrin homology like domain family B member 2)
- KLF6 (KLF transcription factor 6)
- RNF213 (ring finger protein 213)
- IFI6 (interferon alpha inducible protein 6)
- BASP1 (brain abundant membrane attached signal protein 1)
- TANC2 (tetratricopeptide repeat, ankyrin repeat and coiled-coil containing 2)
- RBMS3 (RNA binding motif single stranded interacting protein 3)
- ITGA3 (integrin subunit alpha 3)
- PLPP6 (phospholipid phosphatase 6)
- AKAP12 (A-kinase anchoring protein 12)
- IL1RAP (interleukin 1 receptor accessory protein)
- RAB7A (RAB7A, member RAS oncogene family)
- DAB2 (DAB adaptor protein 2)
- HIF1A (hypoxia inducible factor 1 subunit alpha)
- CTSD (cathepsin D)
- EGFR (epidermal growth factor receptor)
- HLA-A (major histocompatibility complex, class I, A)
- ZNF292 (zinc finger protein 292)
- PTPN12 (protein tyrosine phosphatase non-receptor type 12)
- RNF24 (ring finger protein 24)
- KYNU (kynureninase)
- PHLDA1 (pleckstrin homology like domain family A member 1)
- ITPR3 (inositol 1,4,5-trisphosphate receptor type 3)
- ARFGEF3 (ARFGEF family member 3)
- LAMP2 (lysosome associated membrane protein 2)
- STAT3 (signal transducer and activator of transcription 3)
- FTL (ferritin light chain)
- TENT5A (terminal nucleotidyltransferase 5A)
- RB1CC1 (RB1 inducible coiled-coil 1)
- SERPINE1 (serpin family E member 1)
- AKAP9 (A-kinase anchoring protein 9)
- OSMR (oncostatin M receptor)
- PRELID2 (PRELI domain containing 2)
- CENPF (centromere protein F)
- TGM2 (transglutaminase 2)
- PAG1 (phosphoprotein membrane anchor with glycosphingolipid microdomains 1)
- ATXN1 (ataxin 1)
- DCBLD2 (discoidin, CUB and LCCL domain containing 2)
- LPP (LIM domain containing preferred translocation partner in lipoma)
- CD59 (CD59 molecule (CD59 blood group))
- GRN (granulin precursor)
- DST (dystonin)
- UBA6 (ubiquitin like modifier activating enzyme 6)
- AFF4 (ALF transcription elongation factor 4)

Decreased expression (100):
- SOD2 (superoxide dismutase 2)
- IER3 (immediate early response 3)
- HSPA5 (heat shock protein family A (Hsp70) member 5)
- RPS6 (ribosomal protein S6)
- TPT1 (tumor protein, translationally-controlled 1)
- RPS24 (ribosomal protein S24)
- GAPDH (glyceraldehyde-3-phosphate dehydrogenase)
- AHNAK (AHNAK nucleoprotein)
- HSP90B1 (heat shock protein 90 beta family member 1)
- PTMA (prothymosin alpha)
- ZFAND3 (zinc finger AN1-type containing 3)
- NAP1L1 (nucleosome assembly protein 1 like 1)
- CANX (calnexin)
- HSP90AA1 (heat shock protein 90 alpha family class A member 1)
- DEK (DEK proto-oncogene)
- KDM3A (lysine demethylase 3A)
- HNRNPA2B1 (heterogeneous nuclear ribonucleoprotein A2/B1)
- RBM39 (RNA binding motif protein 39)
- SDC4 (syndecan 4)
- OGA (O-GlcNAcase)
- RPLP2 (ribosomal protein lateral stalk subunit P2)
- RPS21 (ribosomal protein S21)
- SRGN (serglycin)
- RPL19 (ribosomal protein L19)
- MYH9 (myosin heavy chain 9)
- RPS23 (ribosomal protein S23)
- WTAP (WT1 associated protein)
- EEF1A1 (eukaryotic translation elongation factor 1 alpha 1)
- NPM1 (nucleophosmin 1)
- RPL38 (ribosomal protein L38)
- IARS1 (isoleucyl-tRNA synthetase 1)
- CDH13 (cadherin 13)
- FUS (FUS DNA/RNA binding protein)
- POTEF (POTE ankyrin domain family member F)
- QKI (QKI, KH domain containing RNA binding)
- RAB1A (RAB1A, member RAS oncogene family)
- RRBP1 (ribosome binding protein 1)
- HSPA9 (heat shock protein family A (Hsp70) member 9)
- P4HA2 (prolyl 4-hydroxylase subunit alpha 2)
- RPS10 (ribosomal protein S10)
- EIF3A (eukaryotic translation initiation factor 3 subunit A)
- RPL32 (ribosomal protein L32)
- WSB1 (WD repeat and SOCS box containing 1)
- TNIP1 (TNFAIP3 interacting protein 1)
- TPM1 (tropomyosin 1)
- RPL26 (ribosomal protein L26)
- HNRNPK (heterogeneous nuclear ribonucleoprotein K)
- ASPH (aspartate beta-hydroxylase)
- TAF1D (TATA-box binding protein associated factor, RNA polymerase I subunit D)
- EIF4G2 (eukaryotic translation initiation factor 4 gamma 2)
- PRKDC (protein kinase, DNA-activated, catalytic subunit)
- RPS27A (ribosomal protein S27a)
- NUCKS1 (nuclear casein kinase and cyclin dependent kinase substrate 1)
- RPS25 (ribosomal protein S25)
- TAOK1 (TAO kinase 1)
- TEAD1 (TEA domain transcription factor 1)
- HDLBP (high density lipoprotein binding protein)
- UBC (ubiquitin C)
- RPS8 (ribosomal protein S8)
- RPS13 (ribosomal protein S13)
- CLINT1 (clathrin interactor 1)
- TKT (transketolase)
- TRA2A (transformer 2 alpha homolog)
- MARCHF6 (membrane associated ring-CH-type finger 6)
- EIF4A1 (eukaryotic translation initiation factor 4A1)
- ANXA2 (annexin A2)
- RPL8 (ribosomal protein L8)
- RPL36A (ribosomal protein L36a)
- TXNIP (thioredoxin interacting protein)
- RPL14 (ribosomal protein L14)
- COL1A1 (collagen type I alpha 1 chain)
- TXNRD1 (thioredoxin reductase 1)
- CNNM2 (cyclin and CBS domain divalent metal cation transport mediator 2)
- HNRNPU (heterogeneous nuclear ribonucleoprotein U)
- HMGB1 (high mobility group box 1)
- CALM2 (calmodulin 2)
- EPB41L2 (erythrocyte membrane protein band 4.1 like 2)
- STT3B (STT3 oligosaccharyltransferase complex catalytic subunit B)
- RHEB (Ras homolog, mTORC1 binding)
- RPL6 (ribosomal protein L6)
- UBR5 (ubiquitin protein ligase E3 component n-recognin 5)
- RPLP1 (ribosomal protein lateral stalk subunit P1)
- CAVIN1 (caveolae associated protein 1)
- RLF (RLF zinc finger)
- SQSTM1 (sequestosome 1)
- CTNNA1 (catenin alpha 1)
- YWHAE (tyrosine 3-monooxygenase/tryptophan 5-monooxygenase activation protein epsilon)
- SLC5A3 (solute carrier family 5 member 3)
- SFRP1 (secreted frizzled related protein 1)
- NAP1L4 (nucleosome assembly protein 1 like 4)
- STAU1 (staufen double-stranded RNA binding protein 1)
- MATR3 (matrin 3)
- PTPRK (protein tyrosine phosphatase receptor type K)
- USP3 (ubiquitin specific peptidase 3)
- RPL28 (ribosomal protein L28)
- SAMD4A (sterile alpha motif domain containing 4A)
- IQCJ-SCHIP1 (IQCJ-SCHIP1 readthrough)
- OPTN (optineurin)
- MED13L (mediator complex subunit 13L)
- RPS16 (ribosomal protein S16)
